Organism: Homo sapiens
Source: Harmonizome dataset CMAP Signatures of Differentially Expressed Genes for Small Molecules
Set type: small molecule perturbation
Association: gene-small molecule associations by differential expression of gene following small molecule perturbation
Measurement: gene expression by microarray

Increased expression (100):
PDE3B, WNT5A, WHRN, GLIPR1, GGT1, CBX2, AFF4, ZFTRAF1, TEX14, ZBTB33, AAGAB, PLK4, PARP11, IL36G, TOP3B, MBD3, IQCK, SRF, PLAU, MMP16, ASIC1, TSNAXIP1, ELK3, FRMD4B, PAPPA,
PLCB3, MYL4, TJAP1, PPARD, FSCN1, SLC9A3, IRF4, CD80, TICAM1, ANGEL2, EPS8L1, PLAAT2, SH3GL3, SLC25A21, LEPR, ZFP36L2, HES2, CYTH1, CHAT, ITIH2, ADCK2, COX6A2, CD58, CDC14B, H4C8,
TBC1D8, ARIH2, DLGAP2, PTGER2, S100A7, GRM8, COL11A2, SNCG, APP, GPR75, CDH8, ADM, LOC100286895, MYB, LARP4B, AQP3, ZFP36L1, ELK4, SLC52A1, NFKBIB, LY9, C1orf105, ENOX2, HNRNPA3P1, KLHL35,
AHSP, CA4, CFHR4, CNOT2, PRICKLE3, CTNS, MST1R, SYNC, EDNRA, PLEKHO2, ADAM23, NCOA2, PPFIBP2, PDPR, VAMP2, STX7, CCR8, GK, COPG2IT1, AKR1B1, MARK2, DTNA, TIMP4, COMT, PCLO

Decreased expression (97):
- AEBP1 (AE binding protein 1)
- AKR1B10 (aldo-keto reductase family 1 member B10)
- ALPK1 (alpha kinase 1)
- ANKZF1 (ankyrin repeat and zinc finger peptidyl tRNA hydrolase 1)
- ANP32A-IT1 (ANP32A intronic transcript 1)
- APLP1 (amyloid beta precursor like protein 1)
- ATG16L1 (autophagy related 16 like 1)
- B3GNT3 (UDP-GlcNAc:betaGal beta-1,3-N-acetylglucosaminyltransferase 3)
- BST2 (bone marrow stromal cell antigen 2)
- CAMK1 (calcium/calmodulin dependent protein kinase I)
- CD79B (CD79b molecule)
- CES3 (carboxylesterase 3)
- CHST7 (carbohydrate sulfotransferase 7)
- CIC (capicua transcriptional repressor)
- CLIC2 (CLIC family member 2)
- CRIP1 (cysteine rich protein 1)
- CRY2 (cryptochrome circadian regulator 2)
- CRYBB2P1 (crystallin beta B2 pseudogene 1)
- CYP4F11 (cytochrome P450 family 4 subfamily F member 11)
- DIXDC1 (DIX domain containing 1)
- ELOA2 (elongin A2)
- FLCN (folliculin)
- FOSL1 (FOS like 1, AP-1 transcription factor subunit)
- GIT1 (GIT ArfGAP 1)
- GMPR (guanosine monophosphate reductase)
- GPR143 (G protein-coupled receptor 143)
- HDAC5 (histone deacetylase 5)
- HERC6 (HECT and RLD domain containing E3 ubiquitin protein ligase family member 6)
- HIRA (histone cell cycle regulator)
- HOXD11 (homeobox D11)
- IFI27 (interferon alpha inducible protein 27)
- IFI6 (interferon alpha inducible protein 6)
- IFITM1 (interferon induced transmembrane protein 1)
- IFT22 (intraflagellar transport 22)
- IFT54 (intraflagellar transport 54)
- IGSF6 (immunoglobulin superfamily member 6)
- IRF2BP1 (interferon regulatory factor 2 binding protein 1)
- KCNK12 (potassium two pore domain channel subfamily K member 12)
- KCNMB3 (potassium calcium-activated channel subfamily M regulatory beta subunit 3)
- KCTD7 (potassium channel tetramerization domain containing 7)
- KDM8 (lysine demethylase 8 (putative))
- KRT15 (keratin 15)
- LARP6 (La ribonucleoprotein 6, translational regulator)
- LHX6 (LIM homeobox 6)
- LRP5 (LDL receptor related protein 5)
- LRRC37A3 (leucine rich repeat containing 37 member A3)
- MAP1S (microtubule associated protein 1S)
- MRPL41 (mitochondrial ribosomal protein L41)
- NCALD (neurocalcin delta)
- NDE1 (nudE neurodevelopment protein 1)
- NDRG4 (NDRG family member 4)
- NECTIN3 (nectin cell adhesion molecule 3)
- NPIPB3 (nuclear pore complex interacting protein family member B3)
- NT5DC3 (5'-nucleotidase domain containing 3)
- ODAD2 (outer dynein arm docking complex subunit 2)
- OLFML2A (olfactomedin like 2A)
- ONECUT2 (one cut homeobox 2)
- OSMR (oncostatin M receptor)
- PCDHGB5 (protocadherin gamma subfamily B, 5)
- PCSK7 (proprotein convertase subtilisin/kexin type 7)
- PDK1 (pyruvate dehydrogenase kinase 1)
- PIK3C2B (phosphatidylinositol-4-phosphate 3-kinase catalytic subunit type 2 beta)
- PLEKHA6 (pleckstrin homology domain containing A6)
- PTPRCAP (protein tyrosine phosphatase receptor type C associated protein)
- RALGPS2 (Ral GEF with PH domain and SH3 binding motif 2)
- RASAL1 (RAS protein activator like 1)
- RIGI (RNA sensor RIG-I)
- RPGRIP1L (RPGRIP1 like)
- RTL10 (retrotransposon Gag like 10)
- SCAI (suppressor of cancer cell invasion)
- SCGB2A2 (secretoglobin family 2A member 2)
- SETD1A (SET domain containing 1A, histone lysine methyltransferase)
- SLC12A9 (solute carrier family 12 member 9)
- SLC68A1 (solute carrier family 68 member 1)
- SLC8B1 (solute carrier family 8 member B1)
- SLC9A1 (solute carrier family 9 member A1)
- SLIT2 (slit guidance ligand 2)
- SPINK4 (serine peptidase inhibitor Kazal type 4)
- SPRY2 (sprouty RTK signaling antagonist 2)
- TAB1 (TGF-beta activated kinase 1 (MAP3K7) binding protein 1)
- TCHH (trichohyalin)
- TCTN2 (tectonic family member 2)
- TEP1 (telomerase associated protein 1)
- TGFB1I1 (transforming growth factor beta 1 induced transcript 1)
- TNKS2 (tankyrase 2)
- TOP6BL (TOP6B like initiator of meiotic double strand breaks)
- TRPC5 (transient receptor potential cation channel subfamily C member 5)
- TTBK2 (tau tubulin kinase 2)
- TTLL1 (TTL family tubulin polyglutamylase complex subunit L1)
- VWA1 (von Willebrand factor A domain containing 1)
- WDR62 (WD repeat domain 62)
- WFDC2 (WAP four-disulfide core domain 2)
- XAB2 (XPA binding protein 2)
- ZBTB44 (zinc finger and BTB domain containing 44)
- ZNF16 (zinc finger protein 16)
- ZNF205 (zinc finger protein 205)
- ZNF35 (zinc finger protein 35)

Gene set: cefoperazone-5424
